# E2 6 hrs GSE46856 mcf7:229

Organism: Homo sapiens
Source: Enrichr library MCF7 Perturbations from GEO
Set type: genes differentially expressed in MCF7 cells after a perturbation
Resource: http://www.ncbi.nlm.nih.gov/geo/

Up-regulated or higher (368):
NR5A2, SLC24A3, UNG, NOLC1, SAMD15, TMEM52, NHERF1, TFAP2C, SFXN2, RRP15, RPP40, MAK16, MREG, DDX21, VXN, STC1, RLN2, SGK3, GINS3, ATP11A, ZNRF3, TMEM120B, SLC7A5, SYTL5, KRT15,
MYEOV, MTFP1, KCNK6, FOXS1, STC2, LTV1, NETO2, SLC39A6, CALCR, GADD45B, HR, DPH2, FKBP5, SLC26A2, RRP12, FABP5, SRSF7, BOP1, GEMIN5, FOXC1, PLIN5, DCLRE1B, SLC35E2B, HCK, NOP16,
HEG1, TFF1, ISG20, TLCD3A, ZDHHC22, NAB2, TMEM164, PUS1, ADRB1, MSMB, CD44, TNNI2, MAT1A, LOC157860, NKAIN1, FAM25A, FZD9, TUBB2B, TFCP2L1, TRMT1, SYTL4, DEPTOR, BLACE, CDCA7, FOS,
NPY1R, MYBBP1A, RRP9, SLC47A1, MBOAT1, LOC100131929, UCK2, PODXL, MOCOS, WDR12, PCOLCE2, DHODH, LAMA3, LINGO1, RERG, SYT12, DOK1, C1orf226, NAV2, CDH26, E2F2, GAB2, PCP4, AKAP1, MRTO4,
NALF2, BMP6, CISH, CAV3, LRFN4, RAB31, DKC1, ANKRD2, FUT4, KLF4, AMD1, ASPNAT, CXCL12, LOC729680, SLC16A1, ST3GAL2, ZNF703, ZIC5, RRS1, ATP4A, MSH6, MAP6D1, NR4A3, METTL8, RPF2,
GOT1L1, GTPBP3, WDR43, POLR1B, PLAAT3, SYNDIG1, NRIP1, SLC25A24, OPN3, FMN1, CDKL1, LRFN1, SLC17A9, SLC29A1, PRSS23, METTL1, LRP4, AEN, ABCE1, GREB1, MYLK, TIPIN, RFLNB, LOXL4, DKFZP451A211,
NEFH, SRMS, CHST8, CASTOR1, RAI14, GP1BB, IRS2, SLC25A19, SRGN, ISL1, CDC25A, IL27RA, POGLUT1, RAMP3, BRIX1, ENDOD1, PABPC4L, TFF2, RAPGEFL1, IFITM10, RAB30, SEC14L2, PPRC1, OLFML3, CUEDC1,
TIPARP, PMAIP1, CA12, WDR3, NOC3L, LYAR, CDC42EP2, SNX24, PNP, DPEP2, MXD1, SLITRK4, NOP56, AREG, NDUFAF4, ORC6, THSD4, RBM24, ZNF185, PNMA2, ADORA1, ADAMTS9, HSPB8, MYB, ANKH,
UGT2B15, NTN1, MYT1, GLA, RBP7, URB2, SPEG, OSGIN1, OGFOD1, ZNF367, RET, NXPH3, SLC1A1, UHRF1, PLIN4, PLOD2, IGFBP4, SYBU, SERPINF1, LHX4, LRP8, LOXL3, TWNK, CDT1, GPR68,
EGR3, COL21A1, MFSD2A, KIF21A, SMTNL2, RGS22, ELOVL2, COL12A1, RNF150, MGP, PDCD2L, TET2, NOP2, ELF1, CITED1, MAMLD1, NOS1AP, ZNF485, FJX1, KLK11, ZNF552, PIGW, NXNL2, MAPT, C6orf141,
FKBP4, BIRC3, MCM10, SPINK4, RASGRP1, SMPD3, RHPN2, PEX11A, KRT9, KAZN, IL17RB, UST, POLR3G, SLCO4A1, FGFBP2, ISOC1, TPD52L1, UTP20, MGAT3, PLAC1, POLR1G, LONRF2, NR2C2AP, LY6H, SLC2A8,
F12, KRT13, BNC1, LOC100128727, TSEN2, CAV1, CARD10, PAK1IP1, PKIB, XBP1, KCNF1, SLC3A2, KHK, LRIG1, KCNK5, HEY2, ADCY1, CABCOCO1, PTPRH, SLC25A22, C12orf60, PTGES, LOC400768, NFE2L3, CCN5,
SLC16A6, PIM1, MGAT5, SMOX, ENTPD8, AGR3, PLD6, CA2, MYBL1, RUBCNL, PUS7, TTBK1, TFPI2, CITED4, SUSD3, WWC1, TMEM26, FAM111B, SOX3, FRK, NRAP, ABHD2, SLC22A5, EXOSC2, PDSS1,
TNF, DTL, AK4, BYSL, PGR, SLC7A1, PPIF, TIAM1, DDX10, PLA2G4D, PDCD11, FAM234B, TGM2, PSMC3IP, RAMP1, CELSR2, CCDC86, BRME1, JAK2, FLNB, ADCY3, GALNT4, RIBC2, VWF, ARHGAP36,
KIF26A, SIAH2, PUM3, TPBG, TDRD12, HIF1A, PDZK1, SGK1, MPPED2, AMZ1, SLC5A12, RBP4, ARC, NBPF22P, TRIM47, HOXC4, SRSF1, DSCC1

Down-regulated or lower (231):
DEPP1, GATA6, GRAMD2B, PID1, GNE, TSPAN12, LOC100130547, NCOA3, SEMA5A, ID3, DHRS3, LIPH, IFI27, TMEM150C, ST8SIA4, ANKRD35, CYRIA, ENPP1, TMPRSS2, ADAMTS18, TNS3, MSX2, DAB2, PSD3, EPAS1,
HEY1, PALM3, CASP9, KIAA0513, SORL1, ABCA1, RGS2, LXN, CLIP4, SLC29A3, GABARAPL1, ABCC5, DOCK11, RNF43, HCAR1, SIK1, RGL1, BTG2, ELF3, PIK3R3, RTL5, MX1, FGF13, LMCD1, TMTC2,
RPS6KA5, KCNJ3, VIPR1, RPRM, B3GALT4, YPEL3, SLC39A2, RNF144B, NR3C1, KITLG, TGFB2, IFI6, KHNYN, HILPDA, TRERF1, RND1, RIPOR3, ACAA2, PNRC1, RIT1, MXD4, LIMA1, ERBB4, GLDN, TRAFD1,
BIK, KLHL24, FZD2, HCAR3, S1PR3, IGDCC3, CATSPERB, KLF5, TREX1, ARHGEF37, PPFIBP2, VEGFC, BBC3, NBEA, CFAP206, ZFYVE1, RGS16, ZDHHC7, IRAG1, ALDH1A3, FAM171B, PINK1, TMEM139, LGALS8, GRHL3,
IL1R1, EGLN3, LOC145837, CFAP92, PARP9, TNFSF10, SERPINB1, B3GNT5, TGFB3, ALAD, SLC31A2, CAPN5, TP53INP1, LNX1, CACNG6, MALL, PLK2, TRIL, SSR4P1, PPP1R3C, ITPRIP, CHKA, BAK1, CYP1A1, FAM110C,
IRF9, NBR2, CCDC83, CBLN3, MPZL2, IFIT1, CHRM1, LOC284561, SPIRE2, ARHGAP18, ENC1, SIDT1, P2RY6, NDRG1, PTGER4, DAPP1, PSCA, SGCG, VAT1L, GRB14, TMBIM1, FBXO32, CDKL5, DMRTA1, HSD17B11,
CDK6, STON1, CAB39L, STON1-GTF2A1L, NUDT7, ABHD4, FAM161B, LOC100133306, ACOXL, KCNJ8, SACK1E, LOC145694, COBLL1, EFNA1, OAS1, DIRC3, ARHGAP12, TMEM105, ANXA1, LRFN2, ACP3, KLF12, CYP26A1, SLC16A5, AHRR,
P3H2, PLEKHF2, DBP, MYO1B, EPB41L5, PMEL, SOCS2, ELF5, ST3GAL1, PPL, IFITM1, CCR7, TSC22D3, LHFPL2, MSX2P1, RASSF2, GRB7, RND3, TMEM42, EFNB2, DRAM1, TCP11L2, KAT2B, PDGFC, ATP8A1,
ADCY5, DDIT4, CCDC68, HRCT1, CTF1, LRATD1, CDYL2, SH2D4A, FAM174B, RAB27B, MAB21L4, DENND11, TCF7L1, BLNK, CCNG2, NTN4, SALL2, SALL4, ATP6V0A4, BMF, CABLES1, EFCAB3, IGFBP3, LYPD3, CTNND2,
TMEM45B, WNT11, BASP1, SPRY1, LOC100129104, RASD1

Study: GSE46856
